Organism: Homo sapiens
Source: Enrichr library LINCS L1000 Chem Pert
Set type: genes differentially expressed after treatment with a drug or compound
Resource: https://clue.io/

Up-regulated or higher (33):
- MMP1 (matrix metallopeptidase 1)
- CCDC25 (coiled-coil domain containing 25)
- AKAP13 (A-kinase anchoring protein 13)
- CYP3A7 (cytochrome P450 family 3 subfamily A member 7)
- SLC5A6 (solute carrier family 5 member 6)
- BEX4 (brain expressed X-linked 4)
- PTK2B (protein tyrosine kinase 2 beta)
- PDHX (pyruvate dehydrogenase complex component X)
- AKIRIN2-AS1
- CPN2 (carboxypeptidase N subunit 2)
- DCAF11 (DDB1 and CUL4 associated factor 11)
- ADCY2 (adenylate cyclase 2)
- CTRL (chymotrypsin like)
- FKBP1A (FKBP prolyl isomerase 1A)
- DNAH6 (dynein axonemal heavy chain 6)
- DNAJC9 (DnaJ heat shock protein family (Hsp40) member C9)
- TEX12 (testis expressed 12)
- PRR5 (proline rich 5)
- ABHD5 (abhydrolase domain containing 5, lysophosphatidic acid acyltransferase)
- SNHG20 (small nucleolar RNA host gene 20)
- SLC14A2 (solute carrier family 14 member 2)
- CACNB2 (calcium voltage-gated channel auxiliary subunit beta 2)
- CLIC5 (CLIC family member 5)
- NPY4R (neuropeptide Y receptor Y4)
- YIF1B (Yip1 interacting factor homolog B, membrane trafficking protein)
- DPT (dermatopontin)
- HUS1 (HUS1 checkpoint clamp component)
- PTPRC (protein tyrosine phosphatase receptor type C)
- ICAM3 (intercellular adhesion molecule 3)
- MVB12B (multivesicular body subunit 12B)
- BHMT (betaine--homocysteine S-methyltransferase)
- AKR1A1 (aldo-keto reductase family 1 member A1)
- CCDC59 (coiled-coil domain containing 59)

Down-regulated or lower (64):
- ADAMTS2 (ADAM metallopeptidase with thrombospondin type 1 motif 2)
- ADRA1A (adrenoceptor alpha 1A)
- ADSS2 (adenylosuccinate synthase 2)
- AKR1C3 (aldo-keto reductase family 1 member C3)
- AKTIP (AKT interacting protein)
- ALDH18A1 (aldehyde dehydrogenase 18 family member A1)
- ARHGEF7 (Rho guanine nucleotide exchange factor 7)
- ASCL1 (achaete-scute family bHLH transcription factor 1)
- ASPHD1 (aspartate beta-hydroxylase domain containing 1)
- ATN1 (atrophin 1)
- ATP6V0E1 (ATPase H+ transporting V0 subunit e1)
- ATP8B2 (ATPase phospholipid transporting 8B2)
- ATXN7L1 (ataxin 7 like 1)
- B3GNT3 (UDP-GlcNAc:betaGal beta-1,3-N-acetylglucosaminyltransferase 3)
- BATF (basic leucine zipper ATF-like transcription factor)
- BBS4 (Bardet-Biedl syndrome 4)
- BCL11A (BCL11 transcription factor A)
- BMAL1 (basic helix-loop-helix ARNT like 1)
- C6orf47 (chromosome 6 open reading frame 47)
- C6orf62 (chromosome 6 open reading frame 62)
- CA12 (carbonic anhydrase 12)
- CALM1 (calmodulin 1)
- CBFA2T2 (CBFA2/RUNX1 partner transcriptional co-repressor 2)
- CDK1 (cyclin dependent kinase 1)
- CERS4 (ceramide synthase 4)
- CHRDL1 (chordin like 1)
- COPZ2 (coat protein complex I subunit zeta 2)
- COQ8A (coenzyme Q8A)
- CRB1 (crumbs cell polarity complex component 1)
- CTNNA1 (catenin alpha 1)
- DRD1 (dopamine receptor D1)
- DSG2 (desmoglein 2)
- DUSP4 (dual specificity phosphatase 4)
- EMX1 (empty spiracles homeobox 1)
- EYA2 (EYA transcriptional coactivator and phosphatase 2)
- F10 (coagulation factor X)
- FAM120A (family with sequence similarity 120 member A)
- FAM184A (family with sequence similarity 184 member A)
- FGFR3 (fibroblast growth factor receptor 3)
- FXYD6 (FXYD domain containing ion transport regulator 6)
- GAR1 (GAR1 ribonucleoprotein)
- GM2A (ganglioside GM2 activator)
- GNB1 (G protein subunit beta 1)
- GNG5 (G protein subunit gamma 5)
- GPR12 (G protein-coupled receptor 12)
- H2AC11 (H2A clustered histone 11)
- HNRNPL (heterogeneous nuclear ribonucleoprotein L)
- HS2ST1 (heparan sulfate 2-O-sulfotransferase 1)
- IFNA2 (interferon alpha 2)
- IFT81 (intraflagellar transport 81)
- LINC00574 (long independently transcribed non-coding RNA 574)
- NAXD (NAD(P)HX dehydratase)
- NFIB (nuclear factor I B)
- PCK2 (phosphoenolpyruvate carboxykinase 2, mitochondrial)
- PLS1 (plastin 1)
- PNOC (prepronociceptin)
- PRB1 (proline rich protein BstNI subfamily 1)
- PTGER4 (prostaglandin E receptor 4)
- RASA1 (RAS p21 protein activator 1)
- RRN3 (RNA polymerase I transcription factor RRN3)
- SMARCA4 (SWI/SNF related BAF chromatin remodeling complex subunit ATPase 4)
- TNFRSF21 (TNF receptor superfamily member 21)
- USP14 (ubiquitin specific peptidase 14)
- ZDHHC6 (zDHHC palmitoyltransferase 6)

Set: CPC014 PHH 24H-s1064-10.0
